Differentially Expressed Proteins In Cerebrospinal Fluid Of 12 Wk R6/2 Mice PXD004973
Mus musculus, Enrichr library HDSigDB Mouse 2021

Set type: gene signatures collected for Huntington's disease research
Resource: https://www.hdinhd.org/

Genes (14):
- H2az2 (H2A.Z histone variant 2)
- Rnase4 (ribonuclease, RNase A family 4)
- H4c14 (H4 clustered histone 14)
- Aldh1l2 (aldehyde dehydrogenase 1 family, member L2)
- H2az1 (H2A.Z variant histone 1)
- H4c2 (H4 clustered histone 2)
- Ptma (prothymosin alpha)
- Efemp1 (epidermal growth factor-containing fibulin-like extracellular matrix protein 1)
- Ppp5c (protein phosphatase 5, catalytic subunit)
- Igfbp4 (insulin-like growth factor binding protein 4)
- H4c6 (H4 clustered histone 6)
- Itih1 (inter-alpha trypsin inhibitor, heavy chain 1)
- Rbbp9 (retinoblastoma binding protein 9, serine hydrolase)
- Aldh1l1 (aldehyde dehydrogenase 1 family, member L1)
